Organism: Homo sapiens
Source: Enrichr library LINCS L1000 Chem Pert
Set type: genes differentially expressed after treatment with a drug or compound
Resource: https://clue.io/

Up-regulated or higher (78):
ACKR4, ADCY2, AKT1, ALDH1L1, ALDH3A2, APOE, APOO, ARHGEF6, ATP11A, C11orf71, C2CD5, CACNG5, CBLL1, CBR3, CCDC59, CCND2, CDC27, CDKN2A, CDKN2D, CEP104, CHD7, CLDN7, COPZ2, CORO1A, CTBP2,
DDX28, DDX31, DR1, DSG2, EI24, ELF5, EMC7, ERG, FOXO1, GALNS, GOLGA1, GPR107, GPR31, H2BC4, HNF4G, HOXA10, HSD17B11, HSF1, IDUA, JPT2, KIF5C, LY75, MNAT1, NOS3, NPEPL1,
ODR4, OR10J1, P4HA2, PACSIN3, PHKB, PKLR, PNP, PRCP, RAD50, REEP4, REG1CP, REX1BD, RPA1, RREB1, SMC1A, SOX11, TAF1A, TALDO1, TANC2, TBC1D1, TM4SF1, UBE2C, UBQLN2, VGLL4, VWA7,
WNT7A, WSB2, ZWINT

Down-regulated or lower (29):
- NUP133 (nucleoporin 133)
- ACTR5 (actin related protein 5)
- GPRASP3 (G protein-coupled receptor associated sorting protein family member 3)
- MAPKAPK2 (MAPK activated protein kinase 2)
- CDC16 (cell division cycle 16)
- CRB1 (crumbs cell polarity complex component 1)
- WASF3 (WASP family member 3)
- PPP2R5B (protein phosphatase 2 regulatory subunit B'beta)
- KIF22 (kinesin family member 22)
- ADAM17 (ADAM metallopeptidase domain 17)
- MEF2C (myocyte enhancer factor 2C)
- CIZ1 (CDKN1A interacting zinc finger protein 1)
- CREM (cAMP responsive element modulator)
- LSR (lipolysis stimulated lipoprotein receptor)
- EHD3 (EH domain containing 3)
- ADM (adrenomedullin)
- ALDH9A1 (aldehyde dehydrogenase 9 family member A1)
- CDC14A (cell division cycle 14A)
- ALDH3B1 (aldehyde dehydrogenase 3 family member B1)
- CACNA1C (calcium voltage-gated channel subunit alpha1 C)
- RUVBL1 (RuvB like AAA ATPase 1)
- BAIAP3 (BAI1 associated protein 3)
- ESR1 (estrogen receptor 1)
- CTSE (cathepsin E)
- PSMA7 (proteasome 20S subunit alpha 7)
- ALPG (alkaline phosphatase, germ cell)
- TRIM2 (tripartite motif containing 2)
- CLOCK (clock circadian regulator)
- TBC1D16 (TBC1 domain family member 16)

Set: CPC010 PC3 24H-BRD-K53932786-10.0
